Chloroform-60 mg/kg in Water-Rat-Liver-1d
Rattus norvegicus, Enrichr library DrugMatrix

Set type: genes differentially expressed in rat or human cells and tissues after a compound
Resource: https://ntp.niehs.nih.gov/drugmatrix/

Up-regulated or higher (299):
Stmp1 Acadvl Akr1c14 Fabp1 Rnaset2 Rpl29 Rab17 Uso1 Cyp51 Tmem256 RGD1565157 Psmd3 Lamtor1 Hrg Gclm Mgat3 Lurap1l Rps17 Gcgr Rpl35a Cox7a2l Gldc Fbxw5 Cox7b Foxa2
Kmt2b Rps6 Acp3 Cops4 Map2k5 Adh4 Prph Mrps5 Pcmtd2 Hsd17b10 Rps3a Azgp1 Upb1 Dhrs1 Mrpl28 Tst Hp Abcb6 Tpt1 Glyatl2 Dpyd Hsd17b2 Psmb3 Mat1a Fbp1
Iah1 Hacl1 Cyp2j3 Tpsb2 Tmem223 Lrp1 Foxa3 Bri3 Hypk Nlgn2 Ang Lamp1 Rps5 Rpl32 Rnd2 Amacr Cavin3 Asxl1 Inhbe Psmb4 Retsat Rps15 Copb2 LOC120101643 Slc46a1
Tcp1 Ciao2a Ces1c Ctbs Mgmt Psmc2 Crot Anapc2 Commd6 Echdc2 Bsg Slc22a7 Sars1 Pcsk7 Hmga2 Ndufb8 Etfb Cpt1a Slpi Isyna1 Atp5mc2 Rmnd5a Mrps23 RGD1561181 Abcc6
Smad5 Sertad1 Plaat3 Ugt2b15 Naxe Aldh3a2 Rbm8a Gtf2h5 Acadm Pgrmc1 Lrpprc Mbl1 Tmed10 Isca2 Usp3 Acadl Prodh2 Lactb2 Unc5a Tat Stat2 Akr7a3 Serpina10 Hhex Tbca
Txn1 Naxd Acaa2 Pc Apoc1 Gch1 Fads1 Eif3h Septin2 Bola1 Ttn Pck1 Os9 Pnp Mat2b Ccdc12 Cox5a Sdc2 Klf15 Acsl4 Herpud1 Tnf Mfsd2a Cox14 Abcb11
Grhpr Cyp3a18 Sdf2l1 Eif5 Sds Sdhb Osgin1 Cdh17 Dapk1 Cyp2a2 Dnpep Cpb2 Fmo5 Rpl10 Uox Serping1 Mrps25 Mvd Mtarc2 Tars1 Papss2 Popdc2 Mag Rpl39 Baat
Ndufs6 Aspg Gars1 Fth1 Pld2 Ppp4r3a Abhd2 Cyp4f6 Vkorc1 Selenoh Pgcka1 Ugp2 Abca8a Snrnp25 Hadhb Sult2a1 Gstm1 Gsta3 Inpp5d Numb Capn15 Proc Gnpnat1 Decr1 Gpat4 Ypel3
Dmac1 Psmb10 Eef1b2 Papss1 Npc2 Pnpla2 Lipc Cyp2e1 Erlin1 Mpst Luc7l2 Hexa Adra2b Puf60 C18h18orf32 Cfi Ilk Cdv3l1 Psmc4 Mrpl14 Psme1 Pbld1 Uqcrh Ak2 Gdf15
Dnase1l3 Rcl1 Polr2i Yrdc Pxmp2 Ppm1f Tacr1 Klc4 Mrpl9 Usp5 Nptxr Acaa1b Alad Apoa2 Ephx1 Ccs Med4 Grpel1 Kdelr1 Ran Fahd1 Thnsl2 Nedd8 Slc25a30 Rnls
Inmt Asgr2 Ftcd Gsta2 Higd2a Col18a1 Reep6 Smpdl3a Fads2 Babam2 Lars1 Arf5 Tmem14c Tmem208 Samm50 Mpnd Glod5 Faap24 Abcc2 Use1 Ccdc126 Slc19a2 Slc25a33 Ankrd46 Apoa5
S100a4 Qprt Sar1b Slc22a18 Rps10 Pklr Fetub Pecr Cib1 Orm1 Rpl10a Emc3 Psma2 Msrb1 Tbce Serpina3m Acad8 Alb Slco2b1 Slc22a1 Tmem150a Ibsp Stbd1

Down-regulated or lower (301):
Creg1, Pth2r, Sptbn1, C1qc, Sult1a1, Cops9, Slco1a1, Gamt, Vtn, Rbis, Atp5f1a, Rps8, Adipor2, Kdelr2, Abhd8, Tyrobp, Mpc1, Sparc, Echs1, Msl2, Secisbp2l, C1qbp, Prodh1, Raly, Fasn,
Vps51, Asic3, Gdi2, Cyp3a23-3a1, Ppp1r3c, Nsdhl, Pigr, Rnf10, Stt3b, Litaf, Mogs, Psmg1, Vdac2, Pfkfb1, Idi1, Ldha, Acat1, Stat3, Acta2, Pon1, Myd88, Echdc1, Nipsnap1, Fbxo9, RGD1564906,
Akr1d1, Copz1, Vdac3, Pdia4, Rbp1, Nfe2l2, Tram1, Canx, Stard10, Oaf, Dgat2, Selenof, Plpp3, Peli1, Ubqln1, Hao2, Ufsp2, Gck, Clk4, Gjb1, Notch2, Tubb4b, Glul, Hmgn1, Ndufb10,
Slc25a10, Esd, Wfdc2, Prdx1, Mrfap1, Son, Hadh, Map4k3, Cd302, Psma6, Carhsp1, Spp2, Tspan12, Tln2, Kynu, Cyp2c22, Gabarap, Avpr1a, Cideb, Acp2, Gpha2, Pttg1ip, Acly, Man2a1, Plk2,
Utp3, S100b, Pgk1, St3gal6, Selenop, Cdc42, Serpina3n, Txnip, Sc5d, Slc16a1, Depp1, Myo9a, Gstt3, C1qa, Khk, Tpp1, Ppa1, Plg, Mrps9, Lman1, Tpm4, Pnrc1, Rbbp7, Zfand6, Acox2,
Adh1c, Chka, Lmbrd1, Atp5mc3, Rpl18, Nfatc4, Asgr1, Osbpl9, Rps20, Mrpl15, Ninj1, Ppp2r1b, Dnajc3, Cdo1, Nt5e, Laptm4b, Fah, Serpini2, Pacc1, Gc, Pdia3, SULT1C1, Manf, Ethe1, Acox1,
Rab11a, Cth, Anp32a, Chst10, Wbp1l, Nrep, Gnmt, Timm13, Apoe, Slc38a3, Gckr, G0s2, Pabir1, Insig2, Mxd4, Vegfa, Tfrc, Clpx, Dnajb9, Shfl, Hspa5, Ndufb5, Cela1, Ubl3, Rnase4,
Serf2, Adtrp, Cmbl, Gda, Atp5f1d, Sod2, Kcna2, Cxxc5, Gk, Snx5, Mrps16, Ttc13, Vamp4, Emc10, Fabp7, Ccl6, Serpind1, Swi5, Havcr1, Acsl3, Serpina3c, Pgap6, Otc, P4hb, Sec11c,
C2, Slc7a12, Mrps35, RGD1309362, Itpa, Ddx6, Clec4f, LOC685548, Spcs3, Hsd3b7, Cdh1, Ca3, Itih4, Arg1, Sec11a, Pah, Myadm, Bkgd, Slc10a1, Cycs, Apcs, Smim14, Cyb5a, Itih3, Pccb,
Lamtor2, Psmc1, Pcbp1, Acsl1, Rbm25l1, Lamp2, Mrps7, CES5, Csde1, Cd74, Nfib, Tsc22d1, Psma4, Rpp14, Cyp2c11, Ssr2, Ahcy, Dcxr, Stac3, Cpne3, Lage3, Cd14, Gbe1, Plau, Cp,
C9, Egfr, Hspa8, Aox1, Tmem97, Katnbl1, Rps19, Plbd2, Sdf4, Cdc50a, Ndufa5, Abi1, Nme2, Ctsc, Ankrd13c, Bmal1, Cyp1a2, Tmem176a, Cyp2c6, Slc37a4, Tmed2, Kctd6, Rrp7a, Bzw1, Srsf5,
Kank1, Adi1, Znrf1, Ssr3, Tmed9, Rpl12, Sigmar1, Pmvk, Nr1h4, Rarres2, Tmed7, Comt, Ndufaf8, Atp6ap2, Tmbim6, Serp1, A2m, Cisd1, Lyve1, G6pc1, Hspe1, Dlc1, Dpys, Ghdc, Nit2,
HSD3B
